Organism: Homo sapiens
Source: Harmonizome dataset LINCS L1000 CMAP CRISPR Knockout Consensus Signatures
Set type: gene perturbation
Association: gene-gene associations by differential expression of gene A following perturbation of gene B
Measurement: gene expression by L1000 assay

Increased expression (250):
NEBL, FOLR1, CEMIP, SSBP2, AOC1, BAMBI, AUTS2, DIPK1A, RGCC, HERPUD1, ALCAM, EDN1, ANXA1, CXADR, HTRA1, BBOX1, CALB1, ADD3, F2RL1, S100P, NUDT21, KRT13, CYTIP, SLC39A8, CNN2,
MAL, IVNS1ABP, SCNN1A, ACAT2, SEL1L3, BHLHE41, YPEL5, THBS1, EIF5, CD9, IL10RB, ALDH5A1, EVI2A, PPP1R16B, CAST, LXN, LEFTY1, ADIRF, CD52, LOXL1, SELENBP1, CAPG, PCYOX1, PALLD, MSLN,
FBP1, TMEM243, CYP4B1, ELF3, DAXX, CCNG1, B3GNT2, SLC14A1, SDC1, KCNJ15, CAPRIN1, MAT2B, TSPAN1, CHAC1, CRELD2, CETN2, SPRR3, XPO7, BTG3, MMP10, TMPRSS4, TPM4, LTA4H, PODXL, BPHL,
STXBP2, HSD11B2, NMRK1, CEBPD, PITX3, MME, SLC17A3, CEACAM6, C1orf54, FBXO11, KRT19, TCF21, NPM1, TOX, ALDH3B1, RGS4, GDI2, MARCKS, EAF2, FOS, SGPP1, BHMT, NR1D2, NEDD9, AZIN1,
ID3, FGFR3, LAMP3, HSPD1, MPO, GRB7, MAP7, RPS6KA2, GPRC5A, KRT20, FERMT1, EXOC5, RFTN1, ARMCX2, UMOD, MUC16, NOX1, BLNK, SLC12A1, TGFBR2, PCSK1N, BMP4, FAR2, MZB1, CAMK2N1,
SIRT5, COX7A2L, DOK5, TEK, SRGN, EHF, ID1, IFRD2, COG7, BPGM, RRAS2, ESRP1, AK5, CCN2, TMEM47, AQP3, TSPAN8, VAMP8, MAP2K6, NPHS2, SMAD6, BAX, RSL1D1, RAP1B, AHCY,
COL8A1, FAM107A, TCL1A, SLC22A4, GBA3, EPAS1, MBOAT2, TFRC, CLCA4, STON1, CRK, RMND1, SLC38A2, YIPF5, SET, MED6, PRR5L, TCEA1, VPS26C, PAK1IP1, EIF2S3, DHRS9, MECOM, LITAF, KL,
SLC2A3, H2AC6, C1QBP, CTSD, RCAN1, DAZAP2, LY96, FGFR4, NUDT4, CTSS, PRKD3, PGK1, DHRS3, ATP5F1C, ENPP4, TMEM38B, DCUN1D4, RPA3, RFC2, MAFF, CDH1, SPINT2, WLS, EIF3I, ATP10B,
AKIRIN1, CCT2, LPXN, SGK1, CEACAM5, ZNF423, NPR3, ZC2HC1A, CLIC5, ENC1, ATF3, CCL14, PDCD10, CHMP1B, GDF3, PEX2, SLC1A5, ADORA2B, PPID, ABCG2, ACTA2, ZNF395, VIL1, SLC3A1, TAL1,
FABP5, SLC22A2, ITFG1, CRABP2, SCGB2A1, CLNS1A, C11orf58, SLC17A5, RIOK3, PECR, SH3YL1, ACVR2A, MRPL18, CREB3L1, TP53I3, BMP6, TBXA2R, ACOT13, WFDC1, GYPC, MSH2, USH1C, ZNF204P, IFI16, CCNA2

Decreased expression (249):
HMGCS1 DNAJA3 MGP APOD GNA11 RPS4Y1 COL15A1 CST3 PMP22 SPARCL1 GOLGA8A CROCCP2 RAPSN LTBP2 NEAT1 ACADVL TNC TGFBI TPSAB1 C1R NCAM1 HSPB8 COL6A2 NOTCH2NLA PILRB
CD163 SLC24A3 KANK1 CXCL10 MTUS1 FMOD CADM1 REV3L SDC3 CCL19 SERPINF1 RUFY3 LEF1 IGFBP5 DCLK1 TENT5A NOTCH2 PROM1 H1-0 CD320 HOXC6 DUSP5 CCL8 TFF3 PDLIM5
ACSL1 PNISR RNASE1 BCHE EMP3 IFI6 P4HB GPX3 C1QB SFRP1 PKD1P1 REEP1 PLTP FADS1 AKR1B10 CLU UBR4 NPIPA1 ELOVL5 ALDH1A1 DES LYST F13A1 PLA2G2A PLK1
RABEP2 BST2 NIBAN1 SKIC2 C1S U2AF2 TIMP1 FABP4 FGFR1 CCNL2 PHACTR2 SIGLEC1 SFN C1QA MT1E SERPINA3 NCALD AZGP1 ATP6V0E2 APLP2 ARHGEF40 PAN2 SUGP2 CEBPB GAS7
NUPR1 CILP BAD CD36 ITIH5 SDF4 PRKCZ C3 SMARCC2 CD93 STK39 KCND3 SMTN SNRNP70 DPT ANKRD10 SLC29A1 ARID1A SYNM AACS ZBTB20 FGF13 HOPX PDPK1 GLA
P4HTM PLCB3 HSD17B2 ARGLU1 SOX9 CHI3L2 PLXND1 SIDT2 STK25 SPEN DMPK PDGFRL PDLIM4 GOLM1 TNFAIP2 TCF4 ACKR1 DYNLL1 RXRA EML3 PTP4A3 CSAD ITPR3 INPP5A ITGA7
AKT1 OBSL1 SLC26A2 SPON2 FGL2 TXLNA PLAAT3 LAMB2 IGF1 CCL21 ARID4A TBX3 ELK3 OAS3 CDK5RAP3 SETBP1 MSX1 GPRC5B SLC39A14 AMDHD2 SETD5 GAL NBPF10 MLXIP SH3BGRL
DMXL2 NFIB FASN TSPAN7 FBLN2 MGRN1 BMI1 MS4A4A USP32P2 CHPT1 MX1 MMP7 CTSH PARP12 KAZN EFHD2 XAF1 CREB3L2 DVL1 CFD SFI1 LUC7L3 PLA1A MIA CST6
GOLGA8H SIN3B KRT17 NADK RBM26 GUSB PNN RIN2 KLHL41 NKTR MMP2 GEM CENPT CALML5 CAV1 RAB38 RGS16 SQLE CXCL13 GTF3C1 ELAPOR1 OTUD3 MGST2 ASPN ATP13A1
PBXIP1 HMG20B CP INPPL1 CDC20 COX7A1 COL4A2 CTSA SRRT RAB8A NXF1 ZZEF1 CHRDL1 NUMA1 ALDH1A3 METTL17 GOLGA4 DHCR7 KANK2 DIO2 THBS4 NAA40 HNRNPR MAEA

Gene set: CACNG3
calcium channel, voltage-dependent, gamma subunit 3. The protein encoded by this gene is a type I transmembrane AMPA receptor regulatory protein (TARP). TARPs regulate both trafficking and channel gating of the AMPA receptors. This gene is part of a functionally diverse eight-member protein subfamily of the PMP-22/EMP/MP20 family. This gene is a susceptibility locus for childhood absence epilepsy. [provided by RefSeq, Dec 2010] (NCBI Entrez Gene Database, 10368)
Link: https://ncbi.nlm.nih.gov/gene/10368
